CPC012 HCC515 6H-np-000732-10.0
Homo sapiens, Enrichr library LINCS L1000 Chem Pert

Set type: genes differentially expressed after treatment with a drug or compound
Resource: https://clue.io/

Up-regulated or higher (98):
- ABHD2 (abhydrolase domain containing 2, acylglycerol lipase)
- ADAM17 (ADAM metallopeptidase domain 17)
- ADI1 (acireductone dioxygenase 1)
- ADRA2B (adrenoceptor alpha 2B)
- AKAP13 (A-kinase anchoring protein 13)
- AKT2 (AKT serine/threonine kinase 2)
- ALG12 (ALG12 alpha-1,6-mannosyltransferase)
- ANAPC5 (anaphase promoting complex subunit 5)
- ANK2 (ankyrin 2)
- AP2S1 (adaptor related protein complex 2 subunit sigma 1)
- APOF (apolipoprotein F)
- ARHGAP26 (Rho GTPase activating protein 26)
- ARID4B (AT-rich interaction domain 4B)
- BCAP29 (B cell receptor associated protein 29)
- C2CD5 (C2 calcium dependent domain containing 5)
- CACNB2 (calcium voltage-gated channel auxiliary subunit beta 2)
- CAPN3 (calpain 3)
- CAT (catalase)
- CCDC81 (coiled-coil domain containing 81)
- CCL5 (C-C motif chemokine ligand 5)
- CD4 (CD4 molecule)
- CDC42EP1 (CDC42 effector protein 1)
- CENPN (centromere protein N)
- CES3 (carboxylesterase 3)
- CFAP68 (cilia and flagella associated protein 68)
- CLOCK (clock circadian regulator)
- CNOT3 (CCR4-NOT transcription complex subunit 3)
- CNOT8 (CCR4-NOT transcription complex subunit 8)
- COCH (cochlin)
- CUL4B (cullin 4B)
- CYP2R1 (cytochrome P450 family 2 subfamily R member 1)
- DDB2 (damage specific DNA binding protein 2)
- DEFB1 (defensin beta 1)
- DOCK9 (dedicator of cytokinesis 9)
- EDA (ectodysplasin A)
- ELAVL2 (ELAV like RNA binding protein 2)
- ENC1 (ectodermal-neural cortex 1)
- EPS8 (EGFR pathway substrate 8, signaling adaptor)
- ESR1 (estrogen receptor 1)
- ETF1 (eukaryotic translation termination factor 1)
- FAM184A (family with sequence similarity 184 member A)
- FERMT2 (FERM domain containing kindlin 2)
- FTSJ1 (FtsJ RNA 2'-O-methyltransferase 1)
- GABRG2 (gamma-aminobutyric acid type A receptor subunit gamma2)
- GAPDH (glyceraldehyde-3-phosphate dehydrogenase)
- GCAT (glycine C-acetyltransferase)
- GOLGA2 (golgin A2)
- HTR2C (5-hydroxytryptamine receptor 2C)
- HTR3A (5-hydroxytryptamine receptor 3A)
- IFNA2 (interferon alpha 2)
- IGF1R (insulin like growth factor 1 receptor)
- INHBE (inhibin subunit beta E)
- INPP5B (inositol polyphosphate-5-phosphatase B)
- IPO9 (importin 9)
- ISL1 (ISL LIM homeobox 1)
- KAT7 (lysine acetyltransferase 7)
- KCND3 (potassium voltage-gated channel subfamily D member 3)
- KCNS3 (potassium voltage-gated channel modifier subfamily S member 3)
- KHDRBS3 (KH RNA binding domain containing, signal transduction associated 3)
- KIF17 (kinesin family member 17)
- KLK13 (kallikrein related peptidase 13)
- KRT12 (keratin 12)
- LAGE3 (L antigen family member 3)
- LBR (lamin B receptor)
- LHCGR (luteinizing hormone/choriogonadotropin receptor)
- LINC00339 (long independently transcribed non-coding RNA 339)
- LSM14A (LSM14A mRNA processing body assembly factor)
- MARS1 (methionyl-tRNA synthetase 1)
- MAU2 (MAU2 sister chromatid cohesion factor)
- MCTP1 (multiple C2 and transmembrane domain containing 1)
- MEAK7 (MTOR associated protein MEAK7)
- NCKAP1 (NCK associated protein 1)
- NPBWR2 (neuropeptides B and W receptor 2)
- NPHS1 (NPHS1 adhesion molecule, nephrin)
- NPR2 (natriuretic peptide receptor 2)
- NRG1 (neuregulin 1)
- NTS (neurotensin)
- PMP22 (peripheral myelin protein 22)
- POU3F2 (POU class 3 homeobox 2)
- PPP1R14B (protein phosphatase 1 regulatory inhibitor subunit 14B)
- PRAF2 (PRA1 domain family member 2)
- PRKAR1A (protein kinase cAMP-dependent type I regulatory subunit alpha)
- PRY (PTPN13 like Y-linked)
- PTPN21 (protein tyrosine phosphatase non-receptor type 21)
- PWP1 (PWP1 homolog, endonuclein)
- RAB11B (RAB11B, member RAS oncogene family)
- RAB11FIP2 (RAB11 family interacting protein 2)
- RB1 (RB transcriptional corepressor 1)
- RUVBL1 (RuvB like AAA ATPase 1)
- SERPINA6 (serpin family A member 6)
- SPICE1 (spindle and centriole associated protein 1)
- TAPBPL (TAP binding protein like)
- TAX1BP1 (Tax1 binding protein 1)
- TM4SF1 (transmembrane 4 L six family member 1)
- TM9SF3 (transmembrane 9 superfamily member 3)
- WASHC3 (WASH complex subunit 3)
- XK (X-linked Kx blood group antigen, Kell and VPS13A binding protein)
- ZFP36 (ZFP36 zinc finger CCCH-type)

Down-regulated or lower (39):
PDAP1 NIPSNAP2 HLA-DRA DTNB NCK2 CTSS CRYZ IL13RA1 BABAM2 KLHL22 SH3BP5 DNAH6 ATP2A3 G6PC2 CUL9 GFPT2 ZMYM2 MOK CETN1 ZNF83 GRN DAG1 CHRNA6 CDT1 ATRX
ZNF821 ERBB2 DPT ASMT GATA3 PRB1 AARS1 GAR1 ERG PLPP1 C19orf53 ZNF862 DFFB SDHAF3
